LJP006 A375 24H-KIN001-043-0.37
Homo sapiens, Enrichr library LINCS L1000 Chem Pert

Set type: genes differentially expressed after treatment with a drug or compound
Resource: https://clue.io/

Up-regulated or higher (83):
- ACOX2 (acyl-CoA oxidase 2)
- AGT (angiotensinogen)
- AKR1B10 (aldo-keto reductase family 1 member B10)
- ALDH1A1 (aldehyde dehydrogenase 1 family member A1)
- ARL4C (ARF like GTPase 4C)
- ASNS (asparagine synthetase (glutamine-hydrolyzing))
- ASS1 (argininosuccinate synthase 1)
- BMP4 (bone morphogenetic protein 4)
- CCL2 (C-C motif chemokine ligand 2)
- CCN3 (cellular communication network factor 3)
- CEMIP2 (cell migration inducing hyaluronidase 2)
- CFB (complement factor B)
- CHAC1 (ChaC glutathione specific gamma-glutamylcyclotransferase 1)
- CLU (clusterin)
- COL14A1 (collagen type XIV alpha 1 chain)
- CXCL1 (C-X-C motif chemokine ligand 1)
- CXCL14 (C-X-C motif chemokine ligand 14)
- CXCL3 (C-X-C motif chemokine ligand 3)
- CXCL5 (C-X-C motif chemokine ligand 5)
- DCLK1 (doublecortin like kinase 1)
- DNAJC12 (DnaJ heat shock protein family (Hsp40) member C12)
- EEF1A2 (eukaryotic translation elongation factor 1 alpha 2)
- EPHX1 (epoxide hydrolase 1)
- EREG (epiregulin)
- FAH (fumarylacetoacetate hydrolase)
- FAT1 (FAT atypical cadherin 1)
- FHL2 (four and a half LIM domains 2)
- FRY (FRY microtubule binding protein)
- GATA3 (GATA binding protein 3)
- GDF15 (growth differentiation factor 15)
- GPX2 (glutathione peroxidase 2)
- HES1 (hes family bHLH transcription factor 1)
- HGD (homogentisate 1,2-dioxygenase)
- IDE (insulin degrading enzyme)
- IGF1 (insulin like growth factor 1)
- IGFBP6 (insulin like growth factor binding protein 6)
- IL1RN (interleukin 1 receptor antagonist)
- ITM2A (integral membrane protein 2A)
- LAMP5 (lysosome associated membrane protein 5)
- LRP8 (LDL receptor related protein 8)
- LRRN3 (leucine rich repeat neuronal 3)
- LTBP1 (latent transforming growth factor beta binding protein 1)
- MINDY1 (MINDY lysine 48 deubiquitinase 1)
- MMP7 (matrix metallopeptidase 7)
- MSX1 (msh homeobox 1)
- NRN1 (neuritin 1)
- NTRK2 (neurotrophic receptor tyrosine kinase 2)
- NUCB2 (nucleobindin 2)
- PALLD (palladin, cytoskeletal associated protein)
- PCK2 (phosphoenolpyruvate carboxykinase 2, mitochondrial)
- PENK (proenkephalin)
- PER2 (period circadian regulator 2)
- PLTP (phospholipid transfer protein)
- PSAT1 (phosphoserine aminotransferase 1)
- PTGS2 (prostaglandin-endoperoxide synthase 2)
- RARRES1 (retinoic acid receptor responder 1)
- RBP1 (retinol binding protein 1)
- RCN1 (reticulocalbin 1)
- RFC5 (replication factor C subunit 5)
- RHOBTB3 (Rho related BTB domain containing 3)
- RHOV (ras homolog family member V)
- SCG5 (secretogranin V)
- SLC1A4 (solute carrier family 1 member 4)
- SLC3A2 (solute carrier family 3 member 2)
- SLC7A11 (solute carrier family 7 member 11)
- SLC7A5 (solute carrier family 7 member 5)
- SNAP25 (synaptosome associated protein 25)
- SOD2 (superoxide dismutase 2)
- SOX4 (SRY-box transcription factor 4)
- SPTAN1 (spectrin alpha, non-erythrocytic 1)
- STS (steroid sulfatase)
- STXBP2 (syntaxin binding protein 2)
- SULF1 (sulfatase 1)
- SYT1 (synaptotagmin 1)
- TBC1D4 (TBC1 domain family member 4)
- TCIM (transcriptional and immune response regulator)
- TFAP2A (transcription factor AP-2 alpha)
- TFPI2 (tissue factor pathway inhibitor 2)
- TIPARP (TCDD inducible poly(ADP-ribose) polymerase)
- TNC (tenascin C)
- TSC22D1 (TSC22 domain family member 1)
- USO1 (USO1 vesicle transport factor)
- XBP1 (X-box binding protein 1)

Down-regulated or lower (83):
- ALDH1A3 (aldehyde dehydrogenase 1 family member A3)
- APOBEC3B (apolipoprotein B mRNA editing enzyme catalytic subunit 3B)
- ASPM (assembly factor for spindle microtubules)
- BASP1 (brain abundant membrane attached signal protein 1)
- BNIP3L (BCL2 interacting protein 3 like)
- C2CD5 (C2 calcium dependent domain containing 5)
- CAV1 (caveolin 1)
- CAV2 (caveolin 2)
- CCN1 (cellular communication network factor 1)
- CCN2 (cellular communication network factor 2)
- CCNB2 (cyclin B2)
- CD24 (CD24 molecule)
- CENPF (centromere protein F)
- CENPU (centromere protein U)
- COL4A1 (collagen type IV alpha 1 chain)
- COL4A2 (collagen type IV alpha 2 chain)
- COQ8A (coenzyme Q8A)
- CRISP3 (cysteine rich secretory protein 3)
- CSGALNACT1 (chondroitin sulfate N-acetylgalactosaminyltransferase 1)
- CTBP2 (C-terminal binding protein 2)
- CTSH (cathepsin H)
- CXCR4 (C-X-C motif chemokine receptor 4)
- DCN (decorin)
- DLGAP5 (DLG associated protein 5)
- DTL (denticleless E3 ubiquitin protein ligase adapter)
- EFEMP1 (EGF-like fibulin extracellular matrix protein 1)
- ERBB3 (erb-b2 receptor tyrosine kinase 3)
- FBN1 (fibrillin 1)
- FGFR3 (fibroblast growth factor receptor 3)
- FSTL1 (follistatin like 1)
- FXYD3 (FXYD domain containing ion transport regulator 3)
- FZD5 (frizzled class receptor 5)
- GADD45B (growth arrest and DNA damage inducible beta)
- GOLM1 (golgi membrane protein 1)
- GSTA1 (glutathione S-transferase alpha 1)
- H1-2 (H1.2 linker histone, cluster member)
- HMGA2 (high mobility group AT-hook 2)
- HMGB2 (high mobility group box 2)
- HSD17B2 (hydroxysteroid 17-beta dehydrogenase 2)
- HSPA1A (heat shock protein family A (Hsp70) member 1A)
- IFITM3 (interferon induced transmembrane protein 3)
- IGF1R (insulin like growth factor 1 receptor)
- IGFBP7 (insulin like growth factor binding protein 7)
- ITGB5 (integrin subunit beta 5)
- KIF14 (kinesin family member 14)
- KIF20A (kinesin family member 20A)
- LAMA4 (laminin subunit alpha 4)
- LMNB1 (lamin B1)
- LOX (lysyl oxidase)
- MARCKS (myristoylated alanine rich protein kinase C substrate)
- MCM5 (minichromosome maintenance complex component 5)
- MMP9 (matrix metallopeptidase 9)
- MOK (MOK protein kinase)
- MXRA7 (matrix remodeling associated 7)
- NEK2 (NIMA related kinase 2)
- NEK7 (NIMA related kinase 7)
- PCNA (proliferating cell nuclear antigen)
- PDZD2 (PDZ domain containing 2)
- PEG3 (paternally expressed 3)
- PLBD1 (phospholipase B domain containing 1)
- PLOD2 (procollagen-lysine,2-oxoglutarate 5-dioxygenase 2)
- PODXL (podocalyxin like)
- POLE2 (DNA polymerase epsilon 2, accessory subunit)
- PRSS23 (serine protease 23)
- RGS2 (regulator of G protein signaling 2)
- SELENOP (selenoprotein P)
- SERPINE2 (serpin family E member 2)
- SLC26A2 (solute carrier family 26 member 2)
- SMAD3 (SMAD family member 3)
- SNX10 (sorting nexin 10)
- SPARC (secreted protein acidic and cysteine rich)
- SPP1 (secreted phosphoprotein 1)
- SRPX (sushi repeat containing protein X-linked)
- STMN1 (stathmin 1)
- TAGLN (transgelin)
- TCF4 (transcription factor 4)
- TMSB15A (thymosin beta 15A)
- TNNT1 (troponin T1, slow skeletal type)
- TNS3 (tensin 3)
- TPM1 (tropomyosin 1)
- TUSC3 (tumor suppressor candidate 3)
- TXNIP (thioredoxin interacting protein)
- UGCG (UDP-glucose ceramide glucosyltransferase)
